Organism: Homo sapiens
Source: CM4AI KOLF21J CRISPRi Gene Perturbation Atlas, Harmonizome

Up-regulated genes (213):
ABTB2, ADAMTS13, ADAMTS5, AHSG, AIRE, ALDH3B1, ANKRD34A, ANOS1, AQP8, ASB13, B3GALT1, BANF2, BRAT1, C10orf105, C1orf105, C1orf116, C2CD4B, C3orf22, C5orf52, C8orf89, CASZ1, CBLN3, CCDC198, CCDC9B, CD14,
CD19, CD33, CDH10, CDH17, CDHR5, CELA1, CFAP45, CHAD, CIMAP2, CIMAP3, CIMIP4, CIMIP6, CLCA1, CLCA2, CLDND1, CLEC6A, CMTM1, COL20A1, COL9A3, COMP, COP1, COPZ2, CRYGB, CSAG1, CSTF1,
CTAGE1, CTSD, CTSS, CTXN2, CXCL16, CYBB, DEFB108B, DERPC, DNAAF6, DNAH12, DUSP29, ELAVL2, EMX2, ENAH, ENTPD8, ERG, ERVH48-1, ESAM, ESR2, ESYT1, FABP12, FAF2, FAM3B, FAM90A24, FCRL5,
FGF6, FMNL1, FOLR1, FUT6, GABRR3, GALNT17, GALNTL5, GARIN4, GBA1, GCNT3, GFI1B, GJD2, GOLGA7B, GP2, GPR4, GPR85, GTPBP10, HBG2, HCRTR2, HEATR6, HMGCLL1, HYCC1, ICAM2, IL10RA, KCNC2,
KCNE2, KCNK4, KIAA0825, KIAA1755, KIF19, KLK15, KPNB1, KRT81, LCN12, LRP10, LRRC38, LRRC61, LRRC71, LTK, LURAP1L, MACF1, MAL, MAML3, MCAM, MFRP, MIOS, MOV10L1, MS4A4A, MYH10, MYL10,
MYOCOS, NAPSA, NCAPD3, NLRP5, NLRP7, NMUR2, OAT, OLA1, OLFML1, OR10A2, ORM2, OTOP2, P2RX1, P3H3, PCDHA8, PDE6C, PDGFRB, PHOSPHO2, PIK3IP1, PLAAT4, PLXDC1, PNLIPRP1, POU3F2, PRR20G, PTGDR2,
R3HCC1L, RAB7B, RGS4, RGSL1, RSPH10B, RSPH10B2, RXFP1, S100G, SAMD7, SATL1, SCN10A, SDSL, SEC63, SELP, SERP2, SERPINA5, SETDB1, SETX, SIGLEC7, SLC17A8, SLC22A7, SLC35D3, SLC46A3, SLC6A2, SPAG8,
SPAM1, SPATA25, SPATA31C1, SPDYE11, SPDYE9, ST6GALNAC1, STRN3, SUGCT, SYCP2L, TBC1D3C, TCERG1L, TCP11, TEAD1, TEX38, THTPA, TMEM205, TMPRSS7, TNFRSF13C, TNFSF15, TPBGL, TRIM29, TRIM77, TRPC5OS, TRPM8, UBQLN3,
UCN, UTS2B, UTS2R, VASH2, VWA7, WFIKKN2, WIPF1, WNT7A, YIPF5, ZKSCAN5, ZNF705A, ZNF778, ZSCAN4

Silenced gene: FAM220A
